Set: RNF24
Species: Homo sapiens
Database: Harmonizome dataset LINCS L1000 CMAP CRISPR Knockout Consensus Signatures
Description: ring finger protein 24. The protein encoded by this gene contains similarity to the Drosophila goliath protein and thus may function as a transcription factor. Multiple alternatively spliced transcript variants that encode different isoforms have been found for this gene. [provided by RefSeq, Aug 2008] (NCBI Entrez Gene Database, 11237)
Link: https://ncbi.nlm.nih.gov/gene/11237
Set type: gene perturbation
Association: gene-gene associations by differential expression of gene A following perturbation of gene B
Measurement: gene expression by L1000 assay

Increased expression (248):
FABP7, DLK1, FCGBP, BEX1, ITM2A, TFF3, HPGD, FXYD6, CEACAM5, SRGN, ITM2C, MT1H, CEACAM1, MT1E, GPA33, KRT20, DHRS2, CEBPA, GPM6B, DNMT3A, CLCA1, HEPH, S100B, PTPRN2, ID4,
MT1HL1, S100P, DCHS1, CEACAM7, FABP1, MUC2, KRT1, GNE, PHLDA1, RBM34, TRH, GAPDH, TM4SF1, NPTX2, MT2A, GUCY2C, FABP5, HOPX, PEG3, FKBP11, CCND2, LXN, MSX1, SLC39A14, PLP1,
FXYD3, TFF1, PADI2, EIF1AY, GJA1, TGFBR3, PI3, SELENOP, MT1X, A2M, MT1F, PGAM1, CLCA4, LGALS13, GCNT3, PITX3, ATP10B, ARID4A, CD99, MAGEA3, CHGB, SPINK4, L1TD1, PRF1, DMD,
PCSK1, NRN1, ABCA8, UQCRC2, EDN3, MT1G, BAMBI, HSD17B2, LMO2, ZG16, RNF125, S100A7, LAPTM5, EDNRB, JCHAIN, OLFML3, USP7, CCNG1, TSPAN7, PRKCA, PIP5K1B, ACTA2, CYTL1, ARHGEF6, CD200,
ATP5PD, CEMIP, CXCL12, NTS, SERPINB3, SLC2A5, EGR3, MEN1, SERPINB4, RNF128, CEP15, DEFA5, NSG1, MIA, SLC26A3, CHI3L1, ALDH5A1, RCAN1, FGFR1, C3, KBTBD11, GGH, MBD1, TENT5A, GRIA2,
EGR2, LGALS4, DHRS9, GM2A, MPO, TAL1, LY6D, OLFM4, COL6A2, SMOX, SPTBN1, GIMAP4, GPR171, ACTG2, CDH17, EEF1A2, GYPC, CHI3L2, CH25H, MARCHF3, MEP1A, UGT2B17, COQ8A, SMAGP, SLC35G2,
ABCG2, SCD5, IFITM1, LEFTY1, MT1M, NOX1, CD96, FMOD, ALOX5AP, SOX10, LCK, ALDH1A2, GAP43, JMJD6, SSPN, PLSCR4, NFATC3, RPN2, NME4, ZC3HAV1, KRT15, SERPINA1, F2RL1, ATRAID, ACAA2,
AKR1B10, FEZ1, IL33, GSTO1, COX4I1, CARHSP1, COL5A2, CD59, EPS8L3, PRKCH, IGFBP4, RHOH, SLC30A1, VSNL1, PTCH1, TBX3, GABRP, SLC6A14, CST7, LASP1, SNAP25, ANXA6, PODXL, LRRN3, CD53,
ASXL2, NID1, LAMA4, CASP10, COL6A1, ANO10, MYBPC1, CD3D, SATB2, IL20RA, COL21A1, IL17RB, RPS4Y1, SNCA, TMEM255A, RET, FN1, CDKN2C, NES, FH, ITK, GMFG, CORO1A, AKR7A2, PGBD5,
TRPA1, CNN1, RNASET2, GSPT2, IFI16, STOM, AKAP7, FDXR, SERPINB9, ARPC5, DES, KDM5D, NKG7, IKBKE, ALDH9A1, MDH1, CEACAM6, LYVE1, PGK1, XBP1, CCNB1, SPINK5, CA4

Decreased expression (249):
ARPP19, NVL, ZBTB18, CXCL9, CTBP2, CXCL10, TM9SF3, PRPF4, TIMM22, DEGS1, SC5D, FTH1, PEG10, CD9, ARHGAP29, SLC38A1, PLAAT4, FBN2, NXN, RAD23B, BAD, CYP1B1, IDO1, NBPF10, TPD52L1,
SPOCK1, LTBP2, GPNMB, AKR1C2, KRT7, LIMCH1, PPP3CA, CLGN, CREB1, ZNF91, ACSL3, FADS3, MCOLN1, PDGFC, CFB, PBX3, TBC1D9, PLAAT3, BIK, FAM13A, MAP7, EXOSC4, BLNK, GUCY1A1, PLK2,
KLHL24, SHTN1, EPCAM, KRAS, PRKCI, HPN, CHEK2, CCNB2, SLC7A11, AKR1C1, POLG2, PCP4, IPO13, SH3TC1, ULK1, MBL2, PPL, USP3, TYMP, ATG2A, IL7R, VCAM1, VTCN1, CRLF1, TM7SF2,
SGMS1, ANXA3, SBF1, SDC4, PFKM, GPX3, LDOC1, SH3BP4, MACROD1, LYN, KCNJ15, TGFA, PDGFRL, TMPRSS4, NAPA, RHOD, ADAM9, ATP13A3, PDP1, TRMT112, PRSS8, IFIT1, BANF1, DDAH1, IGFBP2,
ALCAM, TUFT1, GTF2H4, COMP, PDE10A, TBL1X, NAV2, NMU, PNPLA6, BRD4, PRKCSH, TDO2, NEAT1, BASP1, SLC31A2, MEIS2, BBX, NHS, SLIT2, MYO6, RIT1, RC3H2, CPSF1, MSMB, PFN2,
VPS37C, HOXC10, TPSAB1, MARCHF6, UCHL1, FAM110B, CDH3, CXCL11, ATP2B1, CLDN4, ZHX2, CCN3, DMXL2, SLC7A8, GSTM3, CBS, BCR, RUBCN, CCNG2, CPSF7, KCNS3, COBLL1, MN1, ZNF331, RIPK4,
OSR2, SAT1, ZFP36L1, STK3, RIN2, GPX4, SH3GLB2, SLC3A1, PPP1R15A, BST2, HIP1, MYO5C, PRKAR2B, BAZ2B, PPP1R14B, NSMF, SKIC2, RNF167, STC2, NKX3-1, PILRB, BSPRY, PRKCZ, ASPN, DBP,
ANGPTL2, EDRF1, ACSL1, DGKZ, AGO3, SNAPC4, ABCC5, HMGN3, OPLAH, EIF5B, MET, MEIS1, NCDN, ARHGAP22, KLK11, SPTSSA, SIX2, ATP6V1C1, CHST15, EHBP1L1, MAFB, SMURF2, OSBPL10, PCDH9, SPINT1,
AMOTL2, HDAC9, GPR88, REC8, ABCC4, CDH6, JUNB, ACVR1, DENND4B, TARS1, ANO3, NUMA1, DVL1, GUCY1B1, OAZ3, BSG, RAD9A, ATF7IP, NADK, LRFN4, GNA11, VEGFB, H1-2, PXDC1, ST6GALNAC5,
AOPEP, SRPK2, PLXNB2, TUBD1, FOLH1B, R3HDM4, NOTCH2, KMT5B, RTN3, INPP5A, PRSS21, LY6E, LCN2, CYTH1, TMEM165, ODC1, SEMA3C, YTHDC1, SLC3A2, KDM6B, CCNL2, CTSD, GRB14, KLK2
